Sox10 (DataSet_11_136)
Mus musculus, KnockTF

Method: differential expression after knockdown or knockout of a transcription factor or cofactor; direction is not given

Most changed genes, in the source's order (499):
Cxcl1, Myl9, Ifi205, Gbp4, Igtp, Parp14, Usp18, Abca12, Oas2, Ifi47, Ccl4, Psmb8, Ifitm3, Axl, Plk2, Ifit3, Syt4, Csf1, Gadd45g, Tor3a, Oas1g, Ube2l6, Cyp26b1, Mx2, Cnn2,
Tap2, Oasl2, Stat1, H2-T22, Zdhhc12, Plekha2, Lims2, Glipr2, Ifitm1, Ss18, H2-Q2, Rgma, Actg2, Ifi35, Mitf, Col8a1, Itpk1, Ccl2, Mdh1, St6gal1, Acta1, Sox10, Ptgds, Mcc, Rab11fip4,
Sp100, Rigi, Prickle1, Rab38, Mbp, Mx1, Timp2, H2-L, Tpm4, Gpd1, Tmod1, Hap1, Ppp1r14b, Dnajc12, Atp1b3, Fbxo44, Trex1, Col5a1, Oasl1, Txnip, Tacr2, Prkg1, Stat2, Igfbp7, E330034G19Rik,
Vamp5, Irf5, Timp3, Plk3, Phc1, Cxcl10, B3galt5, Phtf2, Syt9, Mc1r, Tap1, Irf1, Slc12a7, Pigl, Rassf2, Ca14, Rab27a, Snx13, Ncald, Psme1, Gjb2, Ifnb1, Samhd1, Eya1, Bop1,
Tmc6, Mlph, Tpx2, Sphk1, Psmb10, Gpld1, Atp6v0e, Cbfb, Ccl5, S100b, Hs3st1, Extl1, Lgals3, Unc5b, Rapgef3, Scfd2, S100a6, Cited1, Prodh, Bach1, Col4a1, Rab15, Smo, Kctd12, Dusp4,
Angptl2, Mdh2, Itga6, Ifit2, Rhou, Fkbp14, P2rx5, Sec14l2, Elovl6, Snap29, Eps8, Tjp2, Abhd2, Uchl1, Casp7, Dpysl3, Gcnt1, Mcoln2, Trpc4ap, Mtss1, Card14, Gpr143, Sox11, Ttc3, Hyal1,
Pml, Plagl2, Slfn8, Tlr2, Fez1, Cited2, Ubl3, Vezf1, Kcnk13, Rab32, Mylk, Il18bp, Mgll, Zfp597, Lgals9, Arpp19, Art3, Gsta2, Blm, Rgs10, Mid1ip1, Gng8, Myadm, Herc2, Igsf10,
P2ry2, Trim26, Aatk, Tcta, H2-D1, Pttg1, Mest, Hip1, Fosb, Stx11, Haghl, Metrn, Uaca, Spag5, Igsf11, Mrps23, Cd47, Crim1, Dpp7, Fignl1, Cs, Nudt9, Eps15, Amotl1, Cpne4,
Psen2, Gadd45a, Gsta1, Ddx27, Xlr3a, Chd7, Cda, Pdlim7, Prss12, Plekhh1, Bst2, Cdkn3, Suox, Rasa3, H6pd, Ppp4r2, Stx7, Crebbp, Glipr1, Akap12, Gspt1, Tex2, Zwint, Lgals3bp, Plekhm1,
Phlda2, Rab11a, Myo7a, Hps3, Ap2m1, B2m, Nav1, Ccnd1, Slc36a1, Trim25, Psme2, Abhd5, Man2a1, Lbh, Sdhb, Usp22, Sms, Ppp1r9a, Alcam, Ilk, Ugp2, Gfpt2, Nfic, Atp2a2, Nhsl3,
Gas2l3, Flot1, Espn, Clns1a, Daxx, Ripk2, Reck, Inpp1, Mov10, Akt3, Arl2, Nnmt, Grb2, Ndrg1, Cyp4a10, Rassf3, Cycs, Padi2, Slc6a8, Basp1, Hip1r, Uhrf1, Zfp637, Nfil3, Agl,
Polr3g, Rbl2, Dapp1, Tnfrsf12a, Ankrd28, Galnt10, Bace2, Plekhm2, Rapsn, Phlda1, Rnf10, Mrpl24, Apoa2, Pgrmc2, Hspb2, Ap3m1, Atf2, Faah, Slc30a1, Stk39, Adsl, Lbr, Rap2c, Hsd3b7, Mmp2,
Pdlim2, Atoh8, Asb2, Nsmaf, Gstt3, Lmo7, Ncoa1, Itpr1, Ssbp2, Tpm1, Rpp30, Mrpl13, Isg20, Rras, Traf4, Srebf2, Ppfibp2, Adar, Mtmr9, Dok5, Gprc5b, Bfsp2, Glrb, Eif4g3, Add3,
Gcat, Zdhhc2, Slc25a10, Syngr1, Ski, Dnajc1, Slc35e3, Bcl7a, Tapbp, Ing4, Armcx3, Csnk1d, Plcg2, Rhoj, Irx5, Pank2, Sort1, Hsf4, Agps, Slc6a15, Zfp148, Itgav, Arl11, Pi4k2a, Kcnab2,
Sorbs1, Slc25a22, Rtn3, Acbd3, Anp32e, Dnaja3, Plod2, Cdk2, Rgl1, Plaur, Fbxl20, Mogat1, Smurf1, Map3k12, Pkib, Sspn, Fstl3, Prox1, Osbpl11, Eef2k, Blcap, Nr1d2, Scd2, Pkp4, Col16a1,
Pknox1, Rabep1, Zbp1, Dlx6, Stau2, Irx3, Ccnd3, Lif, Masp1, Arid1a, Bnip3l, Snai1, Zfp251, Ppp3ca, Scamp1, Nucleolin, Idh2, Daam1, Timm8b, Nlgn2, Nid1, Serpine2, Dleu2, Slc7a5, Fabp5,
Drg1, Abcb7, Pip5k1b, Mgst1, Aldh1a3, Ptma, Abi1, Bcap29, Mbnl1, Ppargc1a, Stk10, Tpd52l1, Ddx3x, Mrpl27, Tulp4, Dap, Rab33b, Igsf3, Nedd4l, Plscr4, Osr1, Ddx21, Pnp, Ube2d3, Brip1,
Zyx, Btbd6, Ppargc1b, Aco2, Smpdl3a, Clmn, Tle1, Txnrd2, Samd8, Cryab, Rragd, H2-K1, Nudt1, Bub3, B230219D22Rik, Ptprs, Pls3, Cd151, Akap8, Ccnb1, Myd88, Mgrn1, Phf3, Pde11a, Mtmr2,
Spop, Klf5, Xrn1, Sdad1, Enpp2, Irak2, Uap1l1, Nfat5, Slc25a11, Tbrg1, Eif4e, Sox5, Kif3b, Crip2, Mib1, Kif21a, Tlr3, Rin3, Slc1a4, Dnaja2, Fbxo4, Slc5a6, Slc4a8, Gdf15, Mxd4,
Smad2, Spg21, Egr1, Creb3, Galnt2, Irf7, Slc7a11, Ldb1, Wwp1, Pdzrn3, Kpna3, Fbxw17, Blvrb, Zfp36l1, Mcl1, Taf13, Grpel2, Tob1, S100a1, Hoxa7, Fbln1, Rnf7, Oas1c, Pacs1
